Organism: Homo sapiens
Source: Enrichr library LINCS L1000 Chem Pert
Set type: genes differentially expressed after treatment with a drug or compound
Resource: https://clue.io/

Up-regulated or higher (46):
- IGF1R (insulin like growth factor 1 receptor)
- ACKR3 (atypical chemokine receptor 3)
- G0S2 (G0/G1 switch 2)
- PIM1 (Pim-1 proto-oncogene, serine/threonine kinase)
- GREB1 (growth regulating estrogen receptor binding 1)
- S100P (S100 calcium binding protein P)
- CXCL11 (C-X-C motif chemokine ligand 11)
- ZNF586 (zinc finger protein 586)
- CDKN1A (cyclin dependent kinase inhibitor 1A)
- ZNF91 (zinc finger protein 91)
- MGLL (monoglyceride lipase)
- SORBS1 (sorbin and SH3 domain containing 1)
- CXCL9 (C-X-C motif chemokine ligand 9)
- ATP1A2 (ATPase Na+/K+ transporting subunit alpha 2)
- ADIPOQ (adiponectin, C1Q and collagen domain containing)
- CAV1 (caveolin 1)
- RPS4Y1 (ribosomal protein S4 Y-linked 1)
- IFITM1 (interferon induced transmembrane protein 1)
- GBP2 (guanylate binding protein 2)
- GSE1 (Gse1 coiled-coil protein)
- MMD (monocyte to macrophage differentiation associated)
- IFRD2 (interferon related developmental regulator 2)
- RHOBTB3 (Rho related BTB domain containing 3)
- ADM (adrenomedullin)
- PPBP (pro-platelet basic protein)
- ST6GALNAC2 (ST6 N-acetylgalactosaminide alpha-2,6-sialyltransferase 2)
- RASGRP1 (RAS guanyl releasing protein 1)
- SIK1 (salt inducible kinase 1)
- CAP2 (cyclase associated actin cytoskeleton regulatory protein 2)
- PLIN2 (perilipin 2)
- RRAGD (Ras related GTP binding D)
- SPP1 (secreted phosphoprotein 1)
- ABLIM1 (actin binding LIM protein 1)
- NCOA1 (nuclear receptor coactivator 1)
- INHBB (inhibin subunit beta B)
- ISOC1 (isochorismatase domain containing 1)
- STAT1 (signal transducer and activator of transcription 1)
- EGFR (epidermal growth factor receptor)
- SCUBE2 (signal peptide, CUB domain and EGF like domain containing 2)
- CD36 (CD36 molecule (CD36 blood group))
- FABP4 (fatty acid binding protein 4)
- PEG3 (paternally expressed 3)
- WSB1 (WD repeat and SOCS box containing 1)
- ZSCAN18 (zinc finger and SCAN domain containing 18)
- MARCKSL1 (MARCKS like 1)
- GSTM3 (glutathione S-transferase mu 3)

Down-regulated or lower (23):
- CDH1 (cadherin 1)
- RGCC (regulator of cell cycle)
- SERPINA1 (serpin family A member 1)
- CYP4B1 (cytochrome P450 family 4 subfamily B member 1)
- CXCL14 (C-X-C motif chemokine ligand 14)
- IPO13 (importin 13)
- RAB5C (RAB5C, member RAS oncogene family)
- FGFR2 (fibroblast growth factor receptor 2)
- MGP (matrix Gla protein)
- SERPINE2 (serpin family E member 2)
- PDGFRA (platelet derived growth factor receptor alpha)
- SPINK1 (serine peptidase inhibitor Kazal type 1)
- IGFBP2 (insulin like growth factor binding protein 2)
- LMO4 (LIM domain only 4)
- VGLL4 (vestigial like family member 4)
- BMP4 (bone morphogenetic protein 4)
- DDC (dopa decarboxylase)
- TSPAN8 (tetraspanin 8)
- PLCB1 (phospholipase C beta 1)
- CDC20 (cell division cycle 20)
- BZW2 (basic leucine zipper and W2 domains 2)
- PIK3R1 (phosphoinositide-3-kinase regulatory subunit 1)
- AKR1C3 (aldo-keto reductase family 1 member C3)

Gene set: LJP009 MCF7 24H-sirolimus-10
